Organism: Homo sapiens
Source: CM4AI KOLF21J CRISPRi Gene Perturbation Atlas, Harmonizome

Up-regulated genes (204):
CLPSL1 SLC30A2 CDCA5 MAGEB3 CD101 FBXO31 EDN2 GATA5 ZNF831 VANGL2 RAC2 BARX2 CBY2 GABRB1 PLEKHS1 CCDC43 ADAM29 IGFBP7 CNOT12 ARHGEF37 B4GALNT1 SON FAM221B NICN1 SP100
CRMP1 MYO18A PLPP4 VSIG10L2 SLC9A3 RGS4 RXFP2 CDH17 DHH WFDC1 CATSPERZ MSC OTOS RNF112 TIPRL SMIM43 MRPS18B TRO UNK TMC8 GAL3ST3 CD5 LMOD2 VTCN1 DNAH12
GTF2A1L TNFRSF6B VPS28 KCNS3 PRPF40B P2RX6 BTLA C1QTNF8 THAP7 NEDD9 SMCO3 SP9 ELF4 ACKR1 CFAP299 PGA3 SPAG6 TNFRSF13B HLA-DRB5 ANGPTL3 TEKTL1 PAX7 PNLIPRP1 IL4 FBXL20
ABCB1 LRTM2 PDCL2 ADGB SPACA1 LIX1 MSMP FSIP1 TNNI3K DNAJC24 GPR101 FZD1 GPR151 LOC124901449 EPB42 TMPRSS13 SOSTDC1 EVPL SLC40A1 PDCD1LG2 NKX6-1 NACA2 TTLL8 CR1 KCNE2
LONRF2 XPC AWAT1 IL17B PIH1D2 CDKN2B KRR1 MACO1 FCRL5 MYOC MZB1 HELZ2 SLC10A5 OXCT2 MAP3K19 FMNL2 KRT17 SHF C11orf98 BTBD16 CRH ASCL2 PAX3 C11orf87 RTL8C
TACR2 RHOH C11orf86 SHBG PLA2G2C LRG1 TMC3 ARHGAP15 CSRP3 FIBIN FAM227B TRIM10 C1QL2 BRWD1 OR9Q1 SLC23A3 CD8A HEPN1 UPB1 DNAI1 LRRD1 PPP1R26 NOXA1 ASB10 SSC4D
TNIP3 ENTHD1 LRRN4CL SERPINA5 HAS1 ANTXR2 SPMIP1 PTPN22 KHDC3L CDK5R2 NSMF CLIC3 NPAS4 GABRB2 MGP NT5C1B KLK15 SIGLEC9 DLX2 GPRASP1 SLC6A17 PRDM16 DMRT1 CPZ RFTN1
STIP1 SLC47A2 PGLYRP4 DSG4 SPRR2E CRX NOTCH2NLB CRHBP ITGB7 DLL4 MS4A12 LRRC63 KCNMB1 CNTNAP4 CASS4 OR56A3 GLRA3 TRPV6 ADAM18 LRRC26 ISM2 SARDH ABCB11 ZCCHC9 GGTA1
CTNNBIP1 ENSA KLK14 MEIG1

Silenced gene: RNF175
